Set: CB-07-WI76_0.1uM
Species: Homo sapiens
Database: Harmonizome dataset NIBR DRUG-seq U2OS MoA Box Gene Expression Profiles
Description: Dose=0.1uM, Pidotimod (Novartis, 65944)
Link: https://pubchem.ncbi.nlm.nih.gov/compound/65944
Set type: drug perturbation
Association: gene-drug perturbation associations by differential expression of gene following drug perturbation
Measurement: gene expression by RNA-seq

Increased expression (2):
PPDPF, RPL37A

Decreased expression (2):
BCL10, WDR4
